Organism: Homo sapiens
Source: Enrichr library LINCS L1000 Chem Pert
Set type: genes differentially expressed after treatment with a drug or compound
Resource: https://clue.io/

Up-regulated or higher (15):
ABHD6, ACO2, ANKRA2, ATP6V0C, EPB41L1, HNRNPM, IFNA2, KAT7, KERA, KIF18B, MACF1, NRG1, PDE4DIP, RASA1, TG

Down-regulated or lower (16):
- ANK2 (ankyrin 2)
- ALX3 (ALX homeobox 3)
- AKAP13 (A-kinase anchoring protein 13)
- ARHGEF16 (Rho guanine nucleotide exchange factor 16)
- PRAF2 (PRA1 domain family member 2)
- PRB1 (proline rich protein BstNI subfamily 1)
- NCK2 (NCK adaptor protein 2)
- NCAPD3 (non-SMC condensin II complex subunit D3)
- CDK19 (cyclin dependent kinase 19)
- MRPS16 (mitochondrial ribosomal protein S16)
- EYA2 (EYA transcriptional coactivator and phosphatase 2)
- ATP2B1 (ATPase plasma membrane Ca2+ transporting 1)
- CHD8 (chromodomain helicase DNA binding protein 8)
- RETREG2 (reticulophagy regulator family member 2)
- ARHGEF17 (Rho guanine nucleotide exchange factor 17)
- USP7 (ubiquitin specific peptidase 7)

Set: CPC020 PC3 24H-disopyramide phosphate-10.0
